PRC2 Deficiency Up-Regulated Genes At 6 Mon PMID27526204
Mus musculus, Enrichr library HDSigDB Mouse 2021

Study: PMID:27526204
Set type: gene signatures collected for Huntington's disease research
Resource: https://www.hdinhd.org/

Genes (174):
Kazald1, Nkx3-1, Eomes, Wt1, Ugt1a1, Neurod2, Gna13, Hoxd13, Hoxa4, Slc6a5, Hoxd8, Hoxa9, Sh2b2, Foxd1, Hoxc10, Neurod1, Foxd2, Calcr, Arhgef28, Dlx4, Nkx6-1, Irx2, Sfmbt2, Gata2, Hoxa7,
Pnmt, Six2, Cbx4, Matn2, Sfrp2, Tal1, Lhx5, Hoxd10, Hoxb8, Gsta13, Slc60a1, Foxl2, Hoxb3, Aldoc, Rprm, Amn, Ovgp1, Dmrt2, Ripk4, Lum, Dsp, Barx1, Hoxb13, Tpbg, Galnt16,
Hoxa3, Tshz2, Hoxa5, Islr, Pamr1, Pitx1, Cpne6, Hoxc8, Cirbp, Ntf3, Adcyap1, Vsx2, Igfbp3, Six6, Cpa6, S100a10, Vax2, Cldn3, Mycl, Prdm8, Col23a1, Pygl, Rbm3, Ccnd1, Grp,
Tbx20, Foxa1, Slco4a1, Sdc1, Sim2, Lbx1, Onecut1, Pitx2, Heyl, Krt1, Nrn1, Cdkn1a, Cdkn2b, Cdc50b, Grhl1, Spag6l, Gfi1, Shox2, Pax1, Zfand4, Bhlhe22, Bend5, Six1, Lhx9, Myo5b,
Aldh1a2, Skor1, Asb5, Lhx1, Pax3, Tfap2c, Cdkn2a, Ebf3, S100a8, Gata3, Bid, Gata4, Hoxb2, S100a9, Greb1l, Lmx1b, Foxf1, Fhod3, Tfap2a, Dmrta2, Acy3, Irx3, Mmd, Hoxa10, Hoxc4,
Plin4, Slc6a7, Sstr3, Hmgcs2, Pou4f1, Colec11, C1qtnf1, Hoxd3, Fbn1, Hoxc5, Gpr50, Cybrd1, Tfap2b, Tnnt2, Gata6, Hand2, Ugt1a5, Hoxd9, Nkx2-5, Tbx2, Rprd2, Ugt1a9, Sult1a1, Dmrt3, Vgll2,
Sim1, Hoxb6, Dlk1, Rpp25, En1, Tbx3, Irx5, Hoxd11, Mnx1, Twist1, Alx1, Pou4f2, Zic2, Pmaip1, Neurog2, Hoxb5, Runx3, Dab1, Col6a2, Anxa1, Fxyd7, Tlx1, Hoxb7, Hmx1
